# CPC007 A375 6H-BRD-K18595892-10.0

Organism: Homo sapiens
Source: Enrichr library LINCS L1000 Chem Pert
Set type: genes differentially expressed after treatment with a drug or compound
Resource: https://clue.io/

Up-regulated or higher (108):
ABCC6, ADAM20, ADH5, ADRB3, AICDA, AK5, AKAP1, AKAP6, ALDH18A1, AMZ2, ARHGAP28, ASAP3, ASPH, ATP2A3, ATP8A1, BABAM2, BHMT, BIRC2, BMP3, CA12, CACYBP, CASP6, CBFA2T2, CBLL1, CCDC91,
CCHCR1, CCNB2, CCR3, CDC20, CDC45, CDH2, CEP76, CIB2, CIDEB, CLPX, CNPY3, COL8A1, CPNE6, DENR, DHRS12, DHRS2, DNASE2, DPT, DPYD, DSG2, EBNA1BP2, ERG, EVL, FGF14, FGFR2,
FN1, FOXG1, FPGS, GGA2, GHR, GNA15, GNAT1, GPX1, GRN, GTF2H3, GUCY1B1, GUCY1B2, GYPA, HCG4B, HDGFL3, HHEX, HS3ST3A1, ISYNA1, ITGB5, KDM4C, MAP2K2, MTMR7, NAXD, NOTCH1, NPHP4,
NRF1, NTRK2, OLFML2B, PLP1, PLS3, POP5, PRKAR1B, PRR14L, PSMC6, PTGS1, PTK2B, PVR, RMC1, RPL31, SIRT5, SLC29A1, SLC35E2A, TRPM3, WDR26, XK, ZNF783, ZNF787, ZNF79, ZNF91, ZNHIT2,
ZNHIT3, ZNHIT6, ZSCAN12, ZSCAN16, ZSCAN18, ZSCAN2, ZYX, ZZEF1

Down-regulated or lower (48):
C1orf56, TP53BP2, AGL, HTR5A, DIPK2B, CHPF2, CDC14B, IL6ST, PAGR1, EEF1D, CA3, ATP5MJ, LAMP5, PREPL, NPC1, GATA3, REEP4, KIF18B, PSMB5, DKC1, CHD8, PPIL2, FSD1, SULT1E1, LSM14A,
WSB2, ITSN1, ATP2C1, MYO1F, GATA1, BAP1, TNFAIP8, BRD3OS, TXNRD1, DNAJC22, CALM1, KTN1, SPDL1, APEH, ENPP1, ASIC2, APOA1, ITCH, WNT7A, AFM, CLSPN, CHAC1, CCL18
